Organism: Homo sapiens
Source: Harmonizome dataset LINCS L1000 CMAP Signatures of Differentially Expressed Genes for Small Molecules
Set type: small molecule perturbation
Association: gene-small molecule associations by differential expression of gene following small molecule perturbation
Measurement: gene expression by L1000 assay

Increased expression (59):
ACKR3 ARHGAP29 BEX1 CCN2 CCNG2 CD44 CD99 CDK5RAP3 CTDSP2 DDAH1 DUSP1 EFNA1 ERBB2 ERBB3 EVL FCGR1BP FEZ1 FOXN3 FOXO4 FXR1 GABBR2 GALC GAS6 GPX3 HBP1
IFITM1 IRS1 KDM3A KRT19 LETMD1 LOC283683 LXN MXI1 MYC NBR1 NEFL NOP53 NPTX2 OGA OLFM1 PCMTD2 PIK3IP1 PLK2 PRUNE2 PTGER4 PTN QPCT RALGDS SNHG32 SORBS3
SPATA20 ST6GALNAC2 TFAP2A TSPAN31 TSPAN7 TXNIP VCAN WDR45 YPEL5

Decreased expression (36):
1060P11.3 ACOT7 CALR CCND3 CD320 CDC25A CDK2AP1 CXCL8 DHCR7 EBP ENO1 FABP5 FASN GINS1 GINS2 HIGD1A HSPA14 KLHL21 LPL LTF MCM10 MICALL1 NQO1 PDSS1 PNP
POLE2 RAB5IF RAD23B S100A7 S100A9 SCD SLN SLPI TFRC TSPAN8 TUBA4A

Set: BRD-K72636697_QL-X-138_MCF7_24_h_1.11_um
